Organism: Homo sapiens
Source: Harmonizome dataset CMAP Signatures of Differentially Expressed Genes for Small Molecules
Set type: small molecule perturbation
Association: gene-small molecule associations by differential expression of gene following small molecule perturbation
Measurement: gene expression by microarray

Increased expression (100):
ADAM8, ANK2, AQP3, ATF3, AZGP1, BCL2L11, BMP1, BTBD8, CACNA1A, CDKAL1, CHRNE, CNGB3, CNN1, COL6A1, CPQ, DDIT3, DDX28, DLC1, EFCAB11, EHHADH, ELAC2, ELAVL3, ENPP1, ERN1, FBXO40,
FGF20, FRMPD1, GABBR2, GJA8, GRIK5, GRM1, GTF3C5, HAPLN1, HHAT, IBA57, IFIT1, IL5RA, INHBE, INTS15, KIF1A, KIF25, KITLG, KMO, LAMP1, LILRB3, LIMK1, LZTS3, MED25, MEG3, MORC1,
MUC6, MYCL, NAALAD2, NF1, NKTR, NRP2, NUPR1, OAS1, OAS2, OASL, OLFML2A, OSGIN1, PAFAH2, PDE10A, PDPR, PGR, PHLDB1, PIK3IP1, PILRA, PLEKHH3, PLEKHS1, PLK4, PPP4R4, PRKAR2A, PRKCA,
PSG4, RAB3B, RAG2, RALGAPA1, RPS3A, RUNX3, SERPINE1, SIRT5, SLC13A3, SLC19A1, SLCO2B1, SLFN12, SPOCK3, SRSF7, SVEP1, TAF6L, TAP2, TLX3, TRD, TRPM1, WNT10B, YIF1B, ZNF304, ZNF532, ZNF750

Decreased expression (97):
- ACAD10 (acyl-CoA dehydrogenase family member 10)
- AFF4 (ALF transcription elongation factor 4)
- ALPK1 (alpha kinase 1)
- APBB3 (amyloid beta precursor protein binding family B member 3)
- ARHGDIG (Rho GDP dissociation inhibitor gamma)
- ARID3B (AT-rich interaction domain 3B)
- ASAP1 (ArfGAP with SH3 domain, ankyrin repeat and PH domain 1)
- BAP1 (BRCA1 associated deubiquitinase 1)
- BHLHE41 (basic helix-loop-helix family member e41)
- CENPO (centromere protein O)
- CENPQ (centromere protein Q)
- CLDN15 (claudin 15)
- DNAJC28 (DnaJ heat shock protein family (Hsp40) member C28)
- DNAJC3 (DnaJ heat shock protein family (Hsp40) member C3)
- ENTPD7 (ectonucleoside triphosphate diphosphohydrolase 7)
- ERCC4 (ERCC excision repair 4, endonuclease catalytic subunit)
- FBXW7 (F-box and WD repeat domain containing 7)
- FILIP1L (filamin A interacting protein 1 like)
- FLJ22184
- FRS2 (fibroblast growth factor receptor substrate 2)
- GADD45G (growth arrest and DNA damage inducible gamma)
- GAMT (guanidinoacetate N-methyltransferase)
- GINS4 (GINS complex subunit 4)
- GUSBP3 (GUSB pseudogene 3)
- H2AC18 (H2A clustered histone 18)
- HIRA (histone cell cycle regulator)
- HOOK1 (hook microtubule tethering protein 1)
- HOXC8 (homeobox C8)
- HP1BP3 (heterochromatin protein 1 binding protein 3)
- HYI (hydroxypyruvate isomerase (putative))
- IL17RA (interleukin 17 receptor A)
- JMJD4 (jumonji domain containing 4)
- KIFC1 (kinesin family member C1)
- KMT5A (lysine methyltransferase 5A)
- LAMA3 (laminin subunit alpha 3)
- LOC202181
- LOC257152
- LRCH1 (leucine rich repeats and calponin homology domain containing 1)
- LYRM9 (LYR motif containing 9)
- MAFB (MAF bZIP transcription factor B)
- MAP3K1 (mitogen-activated protein kinase kinase kinase 1)
- MATCAP2 (microtubule associated tyrosine carboxypeptidase 2)
- MBOAT2 (membrane bound glycerophospholipid O-acyltransferase 2)
- MFSD11 (major facilitator superfamily domain containing 11)
- MGC12488
- MINDY1 (MINDY lysine 48 deubiquitinase 1)
- MINDY3 (MINDY lysine 48 deubiquitinase 3)
- MTERF4 (mitochondrial transcription termination factor 4)
- NALF1 (NALCN channel auxiliary factor 1)
- NEAT1 (nuclear paraspeckle assembly transcript 1)
- NIPAL2 (NIPA like domain containing 2)
- NPIPB15 (nuclear pore complex interacting protein family member B15)
- NR1D2 (nuclear receptor subfamily 1 group D member 2)
- OXTR (oxytocin receptor)
- PARP12 (poly(ADP-ribose) polymerase family member 12)
- PARP16 (poly(ADP-ribose) polymerase family member 16)
- PDE6B (phosphodiesterase 6B)
- PER3 (period circadian regulator 3)
- PMM1 (phosphomannomutase 1)
- PODXL2 (podocalyxin like 2)
- POM121 (POM121 transmembrane nucleoporin)
- PPP4R3B (protein phosphatase 4 regulatory subunit 3B)
- PTPRCAP (protein tyrosine phosphatase receptor type C associated protein)
- PTPRE (protein tyrosine phosphatase receptor type E)
- PUS7L (pseudouridine synthase 7 like)
- RNPEPL1 (arginyl aminopeptidase like 1)
- RPL13P5 (ribosomal protein L13 pseudogene 5)
- S100A4 (S100 calcium binding protein A4)
- SAA3P (serum amyloid A3, pseudogene)
- SCML2 (Scm polycomb group protein like 2)
- SERPINE2 (serpin family E member 2)
- SLC16A6 (solute carrier family 16 member 6)
- SLC26A2 (solute carrier family 26 member 2)
- SLC9A2 (solute carrier family 9 member A2)
- SMPD2 (sphingomyelin phosphodiesterase 2)
- STEAP4 (STEAP4 metalloreductase)
- SUZ12P1 (SUZ12 pseudogene 1)
- TGFBRAP1 (transforming growth factor beta receptor associated protein 1)
- THOP1 (thimet oligopeptidase 1)
- TM7SF3 (transmembrane 7 superfamily member 3)
- TMC5 (transmembrane channel like 5)
- TMC7 (transmembrane channel like 7)
- TNFRSF11A (TNF receptor superfamily member 11a)
- USB1 (U6 snRNA biogenesis phosphodiesterase 1)
- VASH1 (vasohibin 1)
- VAV1 (vav guanine nucleotide exchange factor 1)
- VAX2 (ventral anterior homeobox 2)
- WDR76 (WD repeat domain 76)
- WDR91 (WD repeat domain 91)
- XRCC2 (X-ray repair cross complementing 2)
- ZBTB22 (zinc finger and BTB domain containing 22)
- ZBTB38 (zinc finger and BTB domain containing 38)
- ZNF16 (zinc finger protein 16)
- ZNF160 (zinc finger protein 160)
- ZNF428 (zinc finger protein 428)
- ZNF652 (zinc finger protein 652)
- ZNF770 (zinc finger protein 770)

Gene list: clemizole-4695
